Gene list: Benproperine (phosphate)_SW 1088
Species: Homo sapiens
Database: Harmonizome dataset Tahoe Therapeutics Tahoe 100M Perturbation Atlas
Description: Benproperine (phosphate) perturbation in SW 1088 cell line (Tahoe Therapeutics)
Set type: drug perturbation
Association: gene-drug perturbation associations by differential expression of gene following drug perturbation
Measurement: gene expression by RNA-seq

Increased expression (100):
- COL6A3 (collagen type VI alpha 3 chain)
- TRIO (trio Rho guanine nucleotide exchange factor)
- CDH13 (cadherin 13)
- PLOD2 (procollagen-lysine,2-oxoglutarate 5-dioxygenase 2)
- NAV1 (neuron navigator 1)
- CXCL8 (C-X-C motif chemokine ligand 8)
- AKAP12 (A-kinase anchoring protein 12)
- NRXN3 (neurexin 3)
- UBA6 (ubiquitin like modifier activating enzyme 6)
- PDE4D (phosphodiesterase 4D)
- PSD3 (pleckstrin and Sec7 domain containing 3)
- ERRFI1 (ERBB receptor feedback inhibitor 1)
- AGAP1 (ArfGAP with GTPase domain, ankyrin repeat and PH domain 1)
- COL1A2 (collagen type I alpha 2 chain)
- PHLDA1 (pleckstrin homology like domain family A member 1)
- ERBIN (erbb2 interacting protein)
- PARD3 (par-3 family cell polarity regulator)
- GFPT1 (glutamine--fructose-6-phosphate transaminase 1)
- ASH1L (ASH1 like histone lysine methyltransferase)
- SRGAP1 (SLIT-ROBO Rho GTPase activating protein 1)
- SYNPO (synaptopodin)
- HMGA2 (high mobility group AT-hook 2)
- NALF1 (NALCN channel auxiliary factor 1)
- PTPRM (protein tyrosine phosphatase receptor type M)
- SERPINE1 (serpin family E member 1)
- EHBP1 (EH domain binding protein 1)
- RUNX1 (RUNX family transcription factor 1)
- APBB2 (amyloid beta precursor protein binding family B member 2)
- BIRC6 (baculoviral IAP repeat containing 6)
- FLNB (filamin B)
- FN1 (fibronectin 1)
- ROBO2 (roundabout guidance receptor 2)
- TENT5A (terminal nucleotidyltransferase 5A)
- IGFBP3 (insulin like growth factor binding protein 3)
- CMIP (c-Maf inducing protein)
- SLC16A1 (solute carrier family 16 member 1)
- SEC31A (SEC31 homolog A, COPII component)
- ZNF609 (zinc finger protein 609)
- FRMD5 (FERM domain containing 5)
- SBF2 (SET binding factor 2)
- NKD1 (NKD inhibitor of Wnt signaling pathway 1)
- HERC4 (HECT and RLD domain containing E3 ubiquitin protein ligase 4)
- ELL2 (elongation factor for RNA polymerase II 2)
- ZCCHC7 (zinc finger CCHC-type containing 7)
- SLC39A11 (solute carrier family 39 member 11)
- SPRED2 (sprouty related EVH1 domain containing 2)
- ITGB1 (integrin subunit beta 1)
- TLK1 (tousled like kinase 1)
- IMMP2L (inner mitochondrial membrane peptidase subunit 2)
- PRSS23 (serine protease 23)
- PRKCA (protein kinase C alpha)
- TIMP3 (TIMP metallopeptidase inhibitor 3)
- MAP2K1 (mitogen-activated protein kinase kinase 1)
- AK1 (adenylate kinase 1)
- COL7A1 (collagen type VII alpha 1 chain)
- PLEKHA5 (pleckstrin homology domain containing A5)
- DNAJB6 (DnaJ heat shock protein family (Hsp40) member B6)
- DPY19L1 (dpy-19 like C-mannosyltransferase 1)
- FGFR1 (fibroblast growth factor receptor 1)
- SON (SON DNA and RNA binding protein)
- CLASP1 (cytoplasmic linker associated protein 1)
- WDR43 (WD repeat domain 43)
- ZBTB38 (zinc finger and BTB domain containing 38)
- FAM13A (family with sequence similarity 13 member A)
- COL5A2 (collagen type V alpha 2 chain)
- ASPH (aspartate beta-hydroxylase)
- ROCK1 (Rho associated coiled-coil containing protein kinase 1)
- DENND4A (DENN domain containing 4A)
- RAB1A (RAB1A, member RAS oncogene family)
- SEMA5A (semaphorin 5A)
- SUMO1 (small ubiquitin like modifier 1)
- OSMR (oncostatin M receptor)
- AKAP9 (A-kinase anchoring protein 9)
- ANKRD12 (ankyrin repeat domain 12)
- GNA13 (G protein subunit alpha 13)
- DOCK4 (dedicator of cytokinesis 4)
- KTN1 (kinectin 1)
- CDK17 (cyclin dependent kinase 17)
- SOD2 (superoxide dismutase 2)
- UBE3C (ubiquitin protein ligase E3C)
- RAI14 (retinoic acid induced 14)
- DIAPH2 (diaphanous related formin 2)
- COL1A1 (collagen type I alpha 1 chain)
- G0S2 (G0/G1 switch 2)
- DYNC2I1 (dynein 2 intermediate chain 1)
- USP34 (ubiquitin specific peptidase 34)
- LAMB3 (laminin subunit beta 3)
- GLIS3 (GLIS family zinc finger 3)
- TAC4 (tachykinin precursor 4)
- ACTR3 (actin related protein 3)
- CDK13 (cyclin dependent kinase 13)
- CLMP (CXADR like cell adhesion molecule)
- WWOX (WW domain containing oxidoreductase)
- RPL5 (ribosomal protein L5)
- PTGR1 (prostaglandin reductase 1)
- CD46 (CD46 molecule)
- WNK1 (WNK lysine deficient protein kinase 1)
- CMSS1 (cms1 ribosomal small subunit homolog)
- ARHGAP12 (Rho GTPase activating protein 12)
- BMERB1 (bMERB domain containing 1)

Decreased expression (100):
MT2A GAPDH ERC2 LOC112694756 HLA-B SF3B1 EXT1 ZSWIM6 WSB1 TRA2A KMT2E ZC3HAV1 VIM APP H3-3B PDIA4 KCNMA1 B2M BNIP3L PRKRIP1 IGFBP7 RNF24 AFF4 ADM LRRFIP1
YWHAZ RPL11 RSF1 ARL6IP1 FAM13B TGFBI HIF1A MATR3 PKM TOP2A THRAP3 TOMM7 GNL3 HYCC1 CXCL3 CTSB GOLGA4 HDLBP HNRNPC TFPI CALU PTPN12 ZNF292 COG5 ITCH
CD44 PPP1CB HSPA9 SMAD3 SUB1 BCAR3 CCNI RACK1 MYOF SMYD3 TXNIP FBXO11 NDRG1 TPM4 PTMA FTL SMG1 PPME1 UBE2E1 SCAF8 GBE1 MSN MYLK RPL26 RNF216
TAX1BP1 HNRNPU RPS2 TTC1 FSCN1 ERO1A ZNF331 NOTCH2 ITGBL1 ZNF395 USP24 VEGFA FOXJ3 RPL37 ANLN MANBA AVL9 TPT1 TMEM263 SPATS2 RALA RBFOX2 SRRM1 P4HB TNKS
